Set: LJP006 MDAMB231 24H-PD-0325901-0.37
Species: Homo sapiens
Database: Enrichr library LINCS L1000 Chem Pert
Set type: genes differentially expressed after treatment with a drug or compound
Resource: https://clue.io/

Up-regulated or higher (93):
A2M ABLIM1 ACKR3 ACTA2 AHNAK ARID5B ARMCX3 ASS1 BAMBI BCAM BLVRA C3 CFB CLU COL1A1 CTSA DHCR24 DLK1 DNAJB2 DUSP1 EFEMP1 EFHD1 EFNA1 EPAS1 FGF9
FILIP1L FOSL2 FTH1 FXR1 FYN GADD45A GJA1 GOLGA8A GPC1 GPX4 HMGCS1 IFI27 IGFBP3 IL1R1 IL32 ISG15 ITGAV KIF2C KLF9 KRT19 KRT7 KRT8 LAMB2 LBH LDLR
LDOC1 LEPROT LOX MAF MAGED2 MFAP5 MGST3 MUC1 MYL9 NEFH NFKBIA NNMT NUPR1 NXN OSR2 PALLD PBXIP1 PDLIM1 PROS1 PTGIS PXDC1 PXDN RBP1 RHOB RPL31
RPS6KA2 SARAF SGCE SLC2A3 SPOCK1 SPOCK2 SQSTM1 STAT3 STOM STXBP2 TAGLN TAX1BP3 TNFAIP3 TPM1 TPP1 VAT1 VGLL4 ZMIZ1

Down-regulated or lower (81):
ADORA2B APOBEC3A BCL2 BRCA1 CALM1 CCL19 CCNA2 CCND1 CCNF CDC25A CDC6 CDC7 CENPU CHEK1 CHEK2 CHI3L1 DBF4 DNAJC9 DNMBP DONSON DTL DUSP4 DUSP6 EIF5A ENC1
ERAP2 EREG ETV1 EVI2B EZH2 F2RL1 FEN1 FOSL1 GINS2 H4C3 IDO1 LIG1 LOXL1 MAD2L1 MALL MCM10 MCM2 MCM3 MCM4 MCM5 MCM6 MCM7 MMP1 MMP9 MTHFD1
MUC5B MYBL1 MYO10 NDC80 NFE2L3 NPY1R ODC1 PHLDA1 PHLDA2 PLAT PNP POLE2 PPP1R1A PTPRZ1 RAD51AP1 RFC2 RFC3 RFC5 RRM2 S100B SERPINE2 SLC20A1 SMAGP STX1A SUV39H1
TGFA TIPIN TMEM158 TRIB2 UBR7 ZWINT
